Set: CRCGN014_HEPG2_3H:P05
Species: Homo sapiens
Database: Harmonizome dataset Carcinogenome Chemical Perturbation Carcinogenicity Signatures
Description: hydrochlorothiazide 39.6 um perturbation at 3 h in HEPG2 (Carcinogenome)
Set type: small molecule perturbation
Association: gene-small molecule perturbation associations by differential expression of gene following small molecule perturbation
Measurement: gene expression by L1000 assay

Increased expression (115):
INPP4B, NT5DC2, CPSF4, SUV39H1, CSK, CXCL2, P4HTM, STIMATE, NOTCH1, NUDT9, ADRB2, VGLL4, MRPS2, CBR3, RPS6KA1, SMARCD2, AMDHD2, CASC3, GATA3, BNIP3, CDK6, NNT, TSPAN6, POLR1A, SYNGAP1,
GDPD5, FIS1, SACM1L, MEST, NENF, MAP7, HMG20B, PHF2, PLCB3, MSRA, PRKCD, RPS6KB1, CCDC86, CD40, TIAM1, SLC39A1, MAP3K4, CLPX, KIF20A, LOC124907782, GADD45G, TCTA, UBE3C, DNAJB2, ZNF146,
CDKN2AIP, BTBD3, SCARB1, TRAPPC3, LAG3, CDK2AP1, TCF12, MOGS, ORAI3, PEX11B, CHAC1, DEPDC5, P2RX7, ELAVL1, SRC, SSBP2, SMG9, NR1H2, NUP88, PYCR1, ZNF518A, TRIM37, BLCAP, NCKIPSD, TIE1,
IKBKE, LSP1, GTF2A2, CMTR1, WDR41, KDELR2, IFNAR1, TLK2, STX11, ANKRD10, CHEK2, SPG11, NPDC1, GAST, UTRN, PYGL, PSMD3, MED24, PHKA1, KLHDC3, GNRH1, IDO1, SYMPK, HSPB6, NFIL3,
NISCH, TMEM80, RELB, NPTN, U2AF2, TNPO1, MLEC, SCAMP2, WFS1, NACA2, PLCB1, GRAMD4, DHX29, MKNK1, UVRAG

Decreased expression (120):
TSEN2, SCAND1, RPN1, ADI1, ZNF586, LDHD, CCNB2, LSM5, CCNH, MAPK13, PRCP, OXA1L, TBC1D31, SQOR, STT3A, HSPA8, TM9SF2, TCTN1, CD320, DNM1L, CRYZ, TCEAL4, TLCD3A, SLC2A6, BPHL,
CAB39, EIF5, GLB1L2, ENOPH1, IGF2BP2, PPP2R3C, HAT1, DNMT3A, SEC61G, TBL1XR1, XPNPEP1, DECR1, ACAA1, PSMG1, EBNA1BP2, SDHB, HYOU1, HACD3, HMGA2, EAPP, NGRN, RXYLT1, PRPF4, STAT1, NUP93,
TOMM34, FDFT1, MOK, RASL11B, HADH, ZW10, DYNLT3, RBKS, HIF1A, AZGP1, MNAT1, G3BP1, CTSL, IFRD2, AGL, DACT1, ATP8B1, SCN3B, UBE2W, ZNF358, FAM169A, EBLN2, FAIM, MUTYH, NCAPD3,
CLEC11A, COPG1, LSM6, PECR, HOMER1, HSD17B1, ABHD18, DENND10, VAT1, ISOC1, PDCD4, NT5E, DDIT4, CEMIP, CGRRF1, CBX3, UBXN8, TIMM10, CDKN1B, TENT2, GOLT1B, SOAT2, EMILIN1, TAOK1, PALS2,
YARS2, PHKG2, MTHFD2, NPAT, GDAP1, WASHC4, CXCL12, PNPLA3, ZBTB44, BTG1, MTFR1, DEFA4, SUMF2, ZNF562, USP22, TRAPPC4, DPF1, PODNL1, DNAJC15, NTAQ1
